Organism: Homo sapiens
Source: Enrichr library Proteomics Drug Atlas 2023
Set type: proteins whose abundance changes after treatment with a compound
Resource: https://www.nature.com/articles/s41587-022-01539-0

Up-regulated or higher (143):
- ABCC3 (ATP binding cassette subfamily C member 3)
- ABHD2 (abhydrolase domain containing 2, acylglycerol lipase)
- ADGRF1 (adhesion G protein-coupled receptor F1)
- ADIPOR1 (adiponectin receptor 1)
- AGAP1 (ArfGAP with GTPase domain, ankyrin repeat and PH domain 1)
- ALG14 (ALG14 UDP-N-acetylglucosaminyltransferase subunit)
- ALPK1 (alpha kinase 1)
- AREG (amphiregulin)
- ARMH3 (armadillo like helical domain containing 3)
- ATP8B1 (ATPase phospholipid transporting 8B1)
- ATXN2 (ataxin 2)
- ATXN7 (ataxin 7)
- AZGP1 (alpha-2-glycoprotein 1, zinc-binding)
- B4GALT4 (beta-1,4-galactosyltransferase 4)
- BRD10 (bromodomain containing 10)
- C2CD3 (C2 domain containing 3 centriole elongation regulator)
- CARD8 (caspase recruitment domain family member 8)
- CEBPA (CCAAT enhancer binding protein alpha)
- CEBPZOS (CEBPZ opposite strand)
- CHRNA5 (cholinergic receptor nicotinic alpha 5 subunit)
- CLIC6 (CLIC family member 6)
- CMC4 (C-X9-C motif containing 4)
- COL6A6 (collagen type VI alpha 6 chain)
- COMMD5 (COMM domain containing 5)
- CPA4 (carboxypeptidase A4)
- CRAT (carnitine O-acetyltransferase)
- CRISPLD2 (cysteine rich secretory protein LCCL domain containing 2)
- CTDSP1 (CTD small phosphatase 1)
- CYP51A1 (cytochrome P450 family 51 subfamily A member 1)
- DALRD3 (DALR anticodon binding domain containing 3)
- DCAF15 (DDB1 and CUL4 associated factor 15)
- DCLRE1C (DNA cross-link repair 1C)
- DDTL (D-dopachrome tautomerase like)
- DEF8 (differentially expressed in FDCP 8 homolog)
- DEGS1 (delta 4-desaturase, sphingolipid 1)
- DNASE1L1 (deoxyribonuclease 1 like 1)
- DOLK (dolichol kinase)
- EIF4EBP2 (eukaryotic translation initiation factor 4E binding protein 2)
- EIF5A2 (eukaryotic translation initiation factor 5A2)
- ELOVL6 (ELOVL fatty acid elongase 6)
- ERCC6 (ERCC excision repair 6, chromatin remodeling factor)
- FAAH2 (fatty acid amide hydrolase 2)
- FAM110A (family with sequence similarity 110 member A)
- FAT3 (FAT atypical cadherin 3)
- FBXL2 (F-box and leucine rich repeat protein 2)
- FDFT1 (farnesyl-diphosphate farnesyltransferase 1)
- FKBP1A (FKBP prolyl isomerase 1A)
- FOXJ2 (forkhead box J2)
- GAS6 (growth arrest specific 6)
- GNAZ (G protein subunit alpha z)
- GNG5 (G protein subunit gamma 5)
- GPRC5A (G protein-coupled receptor class C group 5 member A)
- GRHL1 (grainyhead like transcription factor 1)
- H3C1 (H3 clustered histone 1)
- HEMK2 (HemK methyltransferase 2, ETF1 glutamine and histone H4 lysine)
- HMGB2 (high mobility group box 2)
- HSPA1L (heat shock protein family A (Hsp70) member 1 like)
- JPT1 (Jupiter microtubule associated homolog 1)
- KDM4C (lysine demethylase 4C)
- LAMA3 (laminin subunit alpha 3)
- LAMTOR1 (late endosomal/lysosomal adaptor, MAPK and MTOR activator 1)
- LAMTOR4 (late endosomal/lysosomal adaptor, MAPK and MTOR activator 4)
- LIN37 (lin-37 DREAM MuvB core complex component)
- LYPLA2 (lysophospholipase 2)
- MAGEA6 (MAGE family member A6)
- MAGEF1 (MAGE family member F1)
- MCFD2 (multiple coagulation factor deficiency 2, ER cargo receptor complex subunit)
- MICOS10 (mitochondrial contact site and cristae organizing system subunit 10)
- MID1IP1 (MID1 interacting protein 1)
- MKNK2 (MAPK interacting serine/threonine kinase 2)
- MRPL4 (mitochondrial ribosomal protein L4)
- MTFP1 (mitochondrial fission process 1)
- NFE2L2 (NFE2 like bZIP transcription factor 2)
- NIPA1 (NIPA magnesium transporter 1)
- NKAP (NFKB activating protein)
- NOS3 (nitric oxide synthase 3)
- NR4A2 (nuclear receptor subfamily 4 group A member 2)
- PARP16 (poly(ADP-ribose) polymerase family member 16)
- PCBD2 (pterin-4 alpha-carbinolamine dehydratase 2)
- PDE2A (phosphodiesterase 2A)
- PDLIM3 (PDZ and LIM domain 3)
- PER2 (period circadian regulator 2)
- PFDN1 (prefoldin subunit 1)
- PIMREG (PICALM interacting mitotic regulator)
- PIP (prolactin induced protein)
- POLH (DNA polymerase eta)
- PPP3CC (protein phosphatase 3 catalytic subunit gamma)
- PRELID3B (PRELI domain containing 3B)
- PROS1 (protein S)
- PRR14 (proline rich 14)
- PSMC1 (proteasome 26S subunit, ATPase 1)
- PTPRD (protein tyrosine phosphatase receptor type D)
- PTRHD1 (peptidyl-tRNA hydrolase domain containing 1)
- PWWP2B (PWWP domain containing 2B)
- RCAN1 (regulator of calcineurin 1)
- S100A10 (S100 calcium binding protein A10)
- S100A2 (S100 calcium binding protein A2)
- SEMA7A (semaphorin 7A (JohnMiltonHagen blood group))
- SERPINC1 (serpin family C member 1)
- SGSH (N-sulfoglucosamine sulfohydrolase)
- SLC10A4 (solute carrier family 10 member 4)
- SLC38A2 (solute carrier family 38 member 2)
- SLC3A2 (solute carrier family 3 member 2)
- SLF1 (SMC5/6 complex localization factor 1)
- SMC1B (structural maintenance of chromosomes 1B)
- SMO (smoothened, frizzled class receptor)
- SNX29 (sorting nexin 29)
- SPCS1 (signal peptidase complex subunit 1)
- SPDL1 (spindle apparatus coiled-coil protein 1)
- SPINT2 (serine peptidase inhibitor, Kunitz type 2)
- SPPL2A (signal peptide peptidase like 2A)
- SPRY4 (sprouty RTK signaling antagonist 4)
- SPTBN5 (spectrin beta, non-erythrocytic 5)
- SSRP1 (structure specific recognition protein 1)
- STC2 (stanniocalcin 2)
- SUPT3H (SPT3 homolog, SAGA and STAGA complex component)
- TECR (trans-2,3-enoyl-CoA reductase)
- TFR2 (transferrin receptor 2)
- THBS2 (thrombospondin 2)
- TIMM10B (translocase of inner mitochondrial membrane 10B)
- TM2D3 (TM2 domain containing 3)
- TMEM129 (transmembrane protein 129, E3 ubiquitin ligase)
- TMEM38B (transmembrane protein 38B)
- TMEM39B (transmembrane protein 39B)
- TMEM9B (TMEM9 domain family member B)
- TNFRSF10B (TNF receptor superfamily member 10b)
- TNFRSF12A (TNF receptor superfamily member 12A)
- TRMO (tRNA methyltransferase O)
- TRMT6 (tRNA methyltransferase 6 non-catalytic subunit)
- UBE2J2 (ubiquitin conjugating enzyme E2 J2)
- USP12 (ubiquitin specific peptidase 12)
- ZBTB38 (zinc finger and BTB domain containing 38)
- ZC3H12C (zinc finger CCCH-type containing 12C)
- ZCCHC24 (zinc finger CCHC-type containing 24)
- ZFP36 (ZFP36 zinc finger CCCH-type)
- ZNF14 (zinc finger protein 14)
- ZNF319 (zinc finger protein 319)
- ZNF480 (zinc finger protein 480)
- ZNF544 (zinc finger protein 544)
- ZNF587B (zinc finger protein 587B)
- ZNF746 (zinc finger protein 746)
- ZNF888 (zinc finger protein 888)
- ZSCAN25 (zinc finger and SCAN domain containing 25)

Down-regulated or lower (147):
ACTBL2, AGPAT1, AMACR, ANKRD12, ANKRD13B, ANXA1, AREL1, ARHGAP22, ARHGEF40, ASB1, ASTE1, B3GNT3, B4GALNT1, BCDIN3D, BDH2, BLOC1S6, BMP1, BMPR2, BORCS5, BPTF, CACNB3, CBR3, CCDC73, CCDC91, CDK18,
CENPI, CEP44, CHRD, CLTA, CLTCL1, CMC1, CNNM1, CXXC5, CYP2U1, DBNL, DHDDS, DIPK1B, DISP2, DNAH14, DNAH5, DOP1A, DPY30, DXO, EI24, ENTPD5, FAM117B, FAM89A, FBXO10, FBXW8, FGFR2,
FJX1, FKBPL, FZD1, GABPB1, GALNT13, GJC1, GTF2A1, HEMK1, HEXD, HMBOX1, HMGCR, HNF4A, HOXB4, HRH1, IQGAP2, KCNK1, KDELR1, KHK, KIAA0513, KMT2B, KMT2E, LRRC58, MCOLN3, MED10, MED29,
MIB2, MOSPD3, MRNIP, MRPL18, MRPL32, MTRF1, MUS81, MYH6, NAT1, NEIL1, NKAPD1, NOL3, NOTCH3, NR1D2, OGFOD3, OSBPL7, PALB2, PDE9A, PEX26, PHETA1, PHF1, PHYH, PIM1, PLEKHA3, PLEKHG5,
PLSCR1, PRF1, PROSER3, PUSL1, RAB27B, RECK, RNF115, RNF145, RNF170, ROGDI, RUFY3, SASH1, SH2B3, SH3RF2, SLC12A8, SLC49A4, SLC6A17, SMOX, SP140, SS18L1, SUSD1, TACSTD2, TDRD9, TENT5A, TICAM1,
TMEM231, TMEM65, TNFAIP1, TNFSF9, TPM4, TRAK2, TSPAN3, TSPAN9, TSPYL2, TTLL4, TYSND1, UBL3, VMA21, ZBED6, ZBTB45, ZDHHC2, ZGRF1, ZKSCAN2, ZNF12, ZNF200, ZNF394, ZNF670

Set: Tezacaftor
